Gene set: Tubulin inhibitor 6_SW48
Species: Homo sapiens
Database: Harmonizome dataset Tahoe Therapeutics Tahoe 100M Perturbation Atlas
Description: Tubulin inhibitor 6 perturbation in SW48 cell line (Tahoe Therapeutics)
Set type: drug perturbation
Association: gene-drug perturbation associations by differential expression of gene following drug perturbation
Measurement: gene expression by RNA-seq

Increased expression (100):
- ACTG1 (actin gamma 1)
- HSPA5 (heat shock protein family A (Hsp70) member 5)
- DSCAM (DS cell adhesion molecule)
- ITGA2 (integrin subunit alpha 2)
- ATXN1 (ataxin 1)
- HSP90AB1 (heat shock protein 90 alpha family class B member 1)
- HSPA8 (heat shock protein family A (Hsp70) member 8)
- EGFR (epidermal growth factor receptor)
- EEF1A1 (eukaryotic translation elongation factor 1 alpha 1)
- AHNAK (AHNAK nucleoprotein)
- HIVEP2 (HIVEP zinc finger 2)
- ZSWIM6 (zinc finger SWIM-type containing 6)
- MYO5B (myosin VB)
- CLIP2 (CAP-Gly domain containing linker protein 2)
- AKAP9 (A-kinase anchoring protein 9)
- MACF1 (microtubule actin crosslinking factor 1)
- LDHA (lactate dehydrogenase A)
- SDC4 (syndecan 4)
- USP9X (ubiquitin specific peptidase 9 X-linked)
- NUP50 (nucleoporin 50)
- BIRC3 (baculoviral IAP repeat containing 3)
- YAP1 (Yes1 associated transcriptional regulator)
- HSP90B1 (heat shock protein 90 beta family member 1)
- HSP90AA1 (heat shock protein 90 alpha family class A member 1)
- PDE4B (phosphodiesterase 4B)
- NPM1 (nucleophosmin 1)
- RPS12 (ribosomal protein S12)
- SMAD3 (SMAD family member 3)
- RCOR1 (REST corepressor 1)
- SNX9 (sorting nexin 9)
- FHL2 (four and a half LIM domains 2)
- GBE1 (1,4-alpha-glucan branching enzyme 1)
- SGPP2 (sphingosine-1-phosphate phosphatase 2)
- TSC22D2 (TSC22 domain family member 2)
- NCEH1 (neutral cholesterol ester hydrolase 1)
- HNRNPA1 (heterogeneous nuclear ribonucleoprotein A1)
- SEC31A (SEC31 homolog A, COPII component)
- SEPTIN9 (septin 9)
- MAN1A1 (mannosidase alpha class 1A member 1)
- SGMS2 (sphingomyelin synthase 2)
- PCBP2 (poly(rC) binding protein 2)
- POTEF (POTE ankyrin domain family member F)
- CPOX (coproporphyrinogen oxidase)
- PHLDA1 (pleckstrin homology like domain family A member 1)
- EIF3A (eukaryotic translation initiation factor 3 subunit A)
- SIPA1L1 (signal induced proliferation associated 1 like 1)
- KLF5 (KLF transcription factor 5)
- ZHX2 (zinc fingers and homeoboxes 2)
- ARIH1 (ariadne RBR E3 ubiquitin protein ligase 1)
- JARID2 (jumonji and AT-rich interaction domain containing 2)
- AREG (amphiregulin)
- ATP2B1 (ATPase plasma membrane Ca2+ transporting 1)
- EXT1 (exostosin glycosyltransferase 1)
- CALU (calumenin)
- EIF4B (eukaryotic translation initiation factor 4B)
- MYH9 (myosin heavy chain 9)
- KMT2C (lysine methyltransferase 2C)
- SPAG9 (sperm associated antigen 9)
- EIF4A2 (eukaryotic translation initiation factor 4A2)
- SQSTM1 (sequestosome 1)
- P4HB (prolyl 4-hydroxylase subunit beta)
- DSPP (dentin sialophosphoprotein)
- APLP2 (amyloid beta precursor like protein 2)
- HILPDA (hypoxia inducible lipid droplet associated)
- SEC23A (SEC23 homolog A, COPII component)
- CTSB (cathepsin B)
- HOMER1 (homer scaffold protein 1)
- BNIP3L (BCL2 interacting protein 3 like)
- DYNC1H1 (dynein cytoplasmic 1 heavy chain 1)
- SF3B1 (splicing factor 3b subunit 1)
- COPA (coat protein complex I subunit alpha)
- LMO7 (LIM domain 7)
- AGTPBP1 (ATP/GTP binding carboxypeptidase 1)
- ABR (ABR activator of RhoGEF and GTPase)
- DDIT4 (DNA damage inducible transcript 4)
- ABL2 (ABL proto-oncogene 2, non-receptor tyrosine kinase)
- IGSF9B (immunoglobulin superfamily member 9B)
- FAT1 (FAT atypical cadherin 1)
- EEF2 (eukaryotic translation elongation factor 2)
- ARRDC3 (arrestin domain containing 3)
- TPM3 (tropomyosin 3)
- GOLGA4 (golgin A4)
- SLC2A1 (solute carrier family 2 member 1)
- RAPGEF2 (Rap guanine nucleotide exchange factor 2)
- SAMD4A (sterile alpha motif domain containing 4A)
- RAB1A (RAB1A, member RAS oncogene family)
- VMP1 (vacuole membrane protein 1)
- HERC4 (HECT and RLD domain containing E3 ubiquitin protein ligase 4)
- NUP58 (nucleoporin 58)
- SERTAD2 (SERTA domain containing 2)
- HSPA9 (heat shock protein family A (Hsp70) member 9)
- DYRK1A (dual specificity tyrosine phosphorylation regulated kinase 1A)
- CLDND1 (claudin domain containing 1)
- YWHAZ (tyrosine 3-monooxygenase/tryptophan 5-monooxygenase activation protein zeta)
- P4HA1 (prolyl 4-hydroxylase subunit alpha 1)
- SORL1 (sortilin related receptor 1)
- DNAJC5 (DnaJ heat shock protein family (Hsp40) member C5)
- MAP2K1 (mitogen-activated protein kinase kinase 1)
- LOC112694756 (uncharaterized LOC112694756)
- FAM107B (family with sequence similarity 107 member B)

Decreased expression (100):
- CD55 (CD55 molecule (Cromer blood group))
- CD36 (CD36 molecule (CD36 blood group))
- PTMA (prothymosin alpha)
- FERMT1 (FERM domain containing kindlin 1)
- TMSB10 (thymosin beta 10)
- IMMP2L (inner mitochondrial membrane peptidase subunit 2)
- GPRC5A (G protein-coupled receptor class C group 5 member A)
- RAD51B (RAD51 paralog B)
- RPS24 (ribosomal protein S24)
- FHIT (fragile histidine triad diadenosine triphosphatase)
- FRAS1 (Fraser extracellular matrix complex subunit 1)
- HDAC2 (histone deacetylase 2)
- SERPINB1 (serpin family B member 1)
- OXR1 (oxidation resistance 1)
- SCD (stearoyl-CoA desaturase)
- RBM25 (RNA binding motif protein 25)
- SERINC5 (serine incorporator 5)
- MTAP (methylthioadenosine phosphorylase)
- RPL35A (ribosomal protein L35a)
- RPS6 (ribosomal protein S6)
- RPL32 (ribosomal protein L32)
- LRP8 (LDL receptor related protein 8)
- LOC102724023 (glutamine amidotransferase class 1 domain containing 3B)
- RPL34 (ribosomal protein L34)
- AOPEP (aminopeptidase O (putative))
- PERP (p53 apoptosis effector related to PMP22)
- CD9 (CD9 molecule)
- HPGD (15-hydroxyprostaglandin dehydrogenase)
- CTDSPL (CTD small phosphatase like)
- S100A10 (S100 calcium binding protein A10)
- CMSS1 (cms1 ribosomal small subunit homolog)
- S100A6 (S100 calcium binding protein A6)
- CCND1 (cyclin D1)
- RPLP1 (ribosomal protein lateral stalk subunit P1)
- EZR (ezrin)
- GPHN (gephyrin)
- RPS19 (ribosomal protein S19)
- AKAP12 (A-kinase anchoring protein 12)
- RPL12 (ribosomal protein L12)
- BMP4 (bone morphogenetic protein 4)
- RPS21 (ribosomal protein S21)
- SKAP1 (src kinase associated phosphoprotein 1)
- PPFIBP1 (PPFIB scaffold protein 1)
- CBX3 (chromobox 3)
- PHF14 (PHD finger protein 14)
- KLF3 (KLF transcription factor 3)
- RPL11 (ribosomal protein L11)
- ZBTB7C (zinc finger and BTB domain containing 7C)
- TUBB (tubulin beta class I)
- EHBP1 (EH domain binding protein 1)
- KLK10 (kallikrein related peptidase 10)
- MTHFD1L (methylenetetrahydrofolate dehydrogenase (NADP+ dependent) 1 like)
- MKI67 (marker of proliferation Ki-67)
- FOSL1 (FOS like 1, AP-1 transcription factor subunit)
- SYNE2 (spectrin repeat containing nuclear envelope protein 2)
- HMGA2 (high mobility group AT-hook 2)
- RPL8 (ribosomal protein L8)
- NEK7 (NIMA related kinase 7)
- OSBPL3 (oxysterol binding protein like 3)
- NAALADL2 (N-acetylated alpha-linked acidic dipeptidase like 2)
- HIBADH (3-hydroxyisobutyrate dehydrogenase)
- CUX1 (cut like homeobox 1)
- KRT18 (keratin 18)
- HMGA1 (high mobility group AT-hook 1)
- ATP5F1B (ATP synthase F1 subunit beta)
- DIAPH2 (diaphanous related formin 2)
- RPL31 (ribosomal protein L31)
- RPS23 (ribosomal protein S23)
- SMYD3 (SET and MYND domain containing 3)
- ANK3 (ankyrin 3)
- THSD4 (thrombospondin type 1 domain containing 4)
- EGR1 (early growth response 1)
- RPL19 (ribosomal protein L19)
- RPL9 (ribosomal protein L9)
- SERPINB5 (serpin family B member 5)
- RPS5 (ribosomal protein S5)
- SMARCC1 (SWI/SNF related BAF chromatin remodeling complex subunit C1)
- EXOC4 (exocyst complex component 4)
- RPL23 (ribosomal protein L23)
- NUCKS1 (nuclear casein kinase and cyclin dependent kinase substrate 1)
- ITGB4 (integrin subunit beta 4)
- HSPD1 (heat shock protein family D (Hsp60) member 1)
- PALS2 (protein associated with LIN7 2, MAGUK p55 family member)
- FLOT1 (flotillin 1)
- RPS14 (ribosomal protein S14)
- ANKRD28 (ankyrin repeat domain 28)
- GAREM1 (GRB2 associated regulator of MAPK1 subtype 1)
- LMNA (lamin A/C)
- ACACA (acetyl-CoA carboxylase alpha)
- NFIA (nuclear factor I A)
- VTI1A (vesicle transport through interaction with t-SNAREs 1A)
- RUNX2 (RUNX family transcription factor 2)
- MBNL1 (muscleblind like splicing regulator 1)
- ACTN4 (actinin alpha 4)
- BCL2L1 (BCL2 like 1)
- DDX56 (DEAD-box helicase 56)
- THOC2 (THO complex subunit 2)
- SUPT3H (SPT3 homolog, SAGA and STAGA complex component)
- S100A11 (S100 calcium binding protein A11)
- NT5DC3 (5'-nucleotidase domain containing 3)
